# CPC014 MCF7 24H-BRD-U43867373-10.0

Organism: Homo sapiens
Source: Enrichr library LINCS L1000 Chem Pert
Set type: genes differentially expressed after treatment with a drug or compound
Resource: https://clue.io/

Up-regulated or higher (84):
INVS, ZWINT, TAF1A, ADH5, PSRC1, MT1G, EAF2, ATP6V1C1, NCR3, ANGPT2, DSG2, TCP10L, KRT31, CALCRL, ATN1, CBLL1, ZNHIT6, CEP57, NAXD, BTN3A2, NBR1, CCND2, MACF1, FOXM1, KIF15,
CLCN7, NOTCH2, CDK10, MTMR7, COCH, PRPF18, ZWILCH, PRG4, RC3H2, KBTBD11, GYG2, ECEL1, COPS8, CHD4, HGD, LDLRAP1, BATF, ZNHIT2, CACNA1D, RTN3, PWP1, ZXDB, PLPBP, ZNF783, ADGRE5,
ZNF821, IFT22, UCP3, CLCNKB, MAP2K2, MEIS3P1, NOP14-AS1, PNOC, CEP164, GUF1, ITCH, PROS1, MAP4K5, ZXDC, ARID4B, SLC11A2, EPM2A, CNPPD1, DOCK6, ABCC6, TBC1D1, NFIB, CFAP68, LMO4, ETF1,
IGF1R, TCF12, AOX1, SYNRG, RAD50, RASA1, GUCY1B2, HDGFL3, CNOT6

Down-regulated or lower (53):
- ABCF3 (ATP binding cassette subfamily F member 3)
- ACRV1 (acrosomal vesicle protein 1)
- ACTB (actin beta)
- ADCK2 (aarF domain containing kinase 2)
- ALAD (aminolevulinate dehydratase)
- APC2 (APC regulator of Wnt signaling pathway 2)
- ARHGEF2 (Rho/Rac guanine nucleotide exchange factor 2)
- ASIC2 (acid sensing ion channel subunit 2)
- ATP6V1D (ATPase H+ transporting V1 subunit D)
- BAD (BCL2 associated agonist of cell death)
- BGN (biglycan)
- CASP2 (caspase 2)
- CENPS (centromere protein S)
- CES3 (carboxylesterase 3)
- CHI3L1 (chitinase 3 like 1)
- CIB2 (calcium and integrin binding family member 2)
- COL8A1 (collagen type VIII alpha 1 chain)
- CYP51A1 (cytochrome P450 family 51 subfamily A member 1)
- DAXX (death domain associated protein)
- DEGS1 (delta 4-desaturase, sphingolipid 1)
- DNAH17 (dynein axonemal heavy chain 17)
- DNAJC4 (DnaJ heat shock protein family (Hsp40) member C4)
- DSCR4 (Down syndrome critical region 4)
- DSP (desmoplakin)
- DUSP3 (dual specificity phosphatase 3)
- DVL2 (dishevelled segment polarity protein 2)
- ELK4 (ETS transcription factor ELK4)
- ESRRA (estrogen related receptor alpha)
- FDFT1 (farnesyl-diphosphate farnesyltransferase 1)
- FKBP4 (FKBP prolyl isomerase 4)
- GIP (gastric inhibitory polypeptide)
- GNG11 (G protein subunit gamma 11)
- GUCY1A2 (guanylate cyclase 1 soluble subunit alpha 2)
- H1-1 (H1.1 linker histone, cluster member)
- HCG4 (HLA complex group 4)
- HTATSF1 (HIV-1 Tat specific factor 1)
- JMJD6 (jumonji domain containing 6, arginine demethylase and lysine hydroxylase)
- KIF14 (kinesin family member 14)
- KIF5C (kinesin family member 5C)
- MYL9 (myosin light chain 9)
- NMT1 (N-myristoyltransferase 1)
- NOSIP (nitric oxide synthase interacting protein)
- PRB1 (proline rich protein BstNI subfamily 1)
- PRDX6 (peroxiredoxin 6)
- PSMG1 (proteasome assembly chaperone 1)
- PTGS1 (prostaglandin-endoperoxide synthase 1)
- PVRIG (PVR related immunoglobulin domain containing)
- RAC2 (Rac family small GTPase 2)
- SLC1A4 (solute carrier family 1 member 4)
- ST3GAL5 (ST3 beta-galactoside alpha-2,3-sialyltransferase 5)
- STAT5B (signal transducer and activator of transcription 5B)
- TIMM17B (translocase of inner mitochondrial membrane 17B)
- TSPAN4 (tetraspanin 4)
